Gene set: ASIC3
Species: Homo sapiens
Database: Harmonizome dataset LINCS L1000 CMAP CRISPR Knockout Consensus Signatures
Description: acid sensing (proton gated) ion channel 3. This gene encodes a member of the degenerin/epithelial sodium channel (DEG/ENaC) superfamily. The members of this family are amiloride-sensitive sodium channels that contain intracellular N and C termini, two hydrophobic transmembrane regions, and a large extracellular loop, which has many cysteine residues with conserved spacing. The member encoded by this gene is an acid sensor and may play an important role in the detection of lasting pH changes. In addition, a heteromeric association between this member and acid-sensing (proton-gated) ion channel 2 has been observed as proton-gated channels sensitive to gadolinium. Alternatively spliced transcript variants have been described. [provided by RefSeq, Feb 2012] (NCBI Entrez Gene Database, 9311)
Link: https://ncbi.nlm.nih.gov/gene/9311
Set type: gene perturbation
Association: gene-gene associations by differential expression of gene A following perturbation of gene B
Measurement: gene expression by L1000 assay

Increased expression (250):
HMGCS1, AQP3, KRT15, MMP7, RNF167, PRAME, PI3, TMEM158, CXCL1, JCHAIN, LEF1, XIC, TNFSF10, KRT17, ACP3, CHP1, MMP1, OLFM4, MMP12, KRT13, COL7A1, DEGS1, COL4A5, CD9, BPHL,
S100A2, KRT14, COCH, TBX3, CRYBG1, EMP1, IKBKE, KRT6A, SERPINB3, CXCL5, SPRED2, SPINK5, PGGHG, CD8A, PMEPA1, PRF1, NBL1, HLA-DQA1, ELOVL5, ENO2, TNC, RNF144A, NRN1, PXN, CNN3,
SERINC5, PLAU, TM7SF2, TAPBP, NVL, IL7R, QPCT, NETO2, TRIB2, TGM2, MMP9, CNPY3, LCN2, WFDC2, MSMB, TGFBI, CD3E, PRKCA, LPAR6, ADAT1, EPS8, KCNN4, GPRC5A, SERPINB4, SLC5A6,
ALDH5A1, RIPK4, FASN, KLK3, PTGES, NOTCH3, SLC6A8, CSGALNACT1, GCLC, YBX3, KLK2, AMDHD2, SFN, TARP, IGFBP2, GZMA, CAPNS1, KRT5, CLMN, COL6A1, MCCC1, SLC25A1, POU2AF1, JAG1, PACSIN2,
LRP4, USP18, SLC16A1, CYP1B1, TUBB2A, CD81, TMEM45A, PBXIP1, CCL5, GNPTAB, CDK19, IL2RG, DDR2, ECT2, ABCF1, STEAP1, OS9, SPRR1B, NPTXR, RFC5, TTC3, ITGB3, MED15, RAD23B, DENND2B,
S100A7, RAB38, PLEKHA5, PDZK1IP1, NKX3-1, RFNG, ZNF580, TACSTD2, ATP11B, CA12, AGPAT1, RUNX3, ZMIZ2, PIEZO1, AP2M1, IPO13, CST7, PPP3CA, ACO1, MAZ, GZMK, NMB, CS, KRT6B, LY6D,
SLC38A10, SIRT3, RARRES1, BEX3, STAT5B, FOLH1B, MICU2, KLRK1, PTCH1, NKG7, ENAH, CHI3L2, FYB1, PHB2, PLA2G4A, CLCA2, ACP2, GNG12, A2M, TBCD, GGA1, GSPT1, KCNN2, ZDHHC4, GSDME,
SUCLG2, BID, NEDD9, PEX6, PILRB, FAM13A, CD79A, SH3BGRL, SORD, DGS2, IL1RN, MMP11, DHCR24, ALDH3A1, MICAL2, SFRP1, CDC42BPB, CTSH, ITGA3, COL9A2, GPM6B, LYPD3, MICALL2, EIF2AK2, BCR,
DUOX2, COL6A2, CTSW, HOOK2, SVIL, KRT81, GALNT2, WDR26, ITPR2, CDCP1, PLOD1, ATP6V0E2, ACAP1, PCGF2, MSMO1, IFI16, SLC11A2, RAPSN, SERPINB5, CD3D, SREBF2, MUC4, CRAT, EVL, NCF4,
MMP14, ALDH2, TMPRSS2, PRKDC, CASP10, CD320, TP63, MNS1, KRT16, RELB, PCCB, FPGS, CXCL6, SSBP3, CTSK, ARID1A, PPL, LETMD1, CXCL13, RNFT2, BBLN, LTB, CDK14, RHCG, CYP51A1

Decreased expression (250):
C7 TIMM17B PTGIS TNNT1 CLU CA2 S100P PEG3 PROM1 AKR1C3 SCGB2A1 SLC38A1 AGT TIMM22 ANXA3 F3 CRYAB CXCL12 JMJD6 DHRS2 KRT19 DCN SPINK1 TNNC1 FGG
ENPP1 BEX1 GATA6 KCNE4 ACTC1 ACTA1 MFAP5 THBS1 CLDN10 COLEC11 FHL1 TAGLN TTN ARID4A S100A4 CGA DACT1 GSTM3 PTPRN2 RIDA RPS4Y1 ACKR3 MAP7 FTH1 KRT23
CLC COX17 PUDP ZFPM2 SERPINB2 ACAA2 ELN COL4A3 TXNIP CEACAM6 KLHL41 SPINK2 AZGP1 GAS1 RPS27L SLC2A10 MAP1LC3B COL14A1 DOK5 HSD17B2 RPA3 ADH1B RTN2 AQP1 TXNDC9
EEF1A2 APOH PDLIM5 LYZ NCOA3 MN1 GPX3 G0S2 MB NPTX2 ENY2 FEZ1 ADGRL2 MYL2 POLR2D IMPA2 NFASC TMEM176B GPX2 PQBP1 EDN1 AKR1C2 LCP1 MYOT EIF1AY
CPB1 CDH11 FAM107A FCN3 CTSG CXCL14 AOX1 DMD MYL1 SAMSN1 PBX3 PLLP PODXL FXYD6 THBS2 DDX3Y KLF10 ANK2 CD69 PCLAF DYNLRB1 CD36 LMO2 C4BPA JAM2
TNNI1 OLFML3 ABCA8 CKM FERMT1 PBX1 TIMP3 TCF21 LEPR REEP1 SST MYRF FN1 SGCE MARCHF3 ALB VNN1 CFD TMEM47 ADIRF SCRG1 DNAJA3 GSTP1 HNMT GINS2
COX5B SDC4 CD200 HBB GRK5 CDO1 STK10 ATP5MG C4BPB CAND2 TIMP1 YTHDF1 AKR1C1 PLA2G2A ID2 RGS4 PIEZO2 SNRPG CSRP3 CP PNO1 NAV3 FGL1 RECK RFTN1
GNG5 MRPL18 FBLN5 SLC19A2 SOWAHC VTN TMEM70 PPP1R3C CPE CA3 DEFB1 FBN1 PKIA PSMA7 AKAP8 NDNF SLN PFDN4 IER5 KCNK1 TNNC2 KDM5D WASL UXT CRP
INHBE GATM MTERF3 IFI27 TFF2 NDUFV2 NUP85 CYBA FGA FBXL12 RPL26L1 UGT2B28 RHOBTB3 BHMT2 CLIC5 SERPINA5 TNFRSF10B LSM5 CPB2 SMPX AOC1 RCAN2 WSB1 YIPF5 RHOBTB1
GOT1 MYBPC1 MYL11 CCL19 DAPK1 KLF2 ATP1A2 FLNC MRPS28 PPP1R16B LGALS4 TPM3 BTF3P11 RARRES2 AMIGO2 NDUFB11 CYTIP TFPI2 GNG11 NDUFB4 MYOM2 PTS SCGB1D2 LDB3 APOA2
